Gene list: HNF4G knockdown 96h A549
Species: Homo sapiens
Database: Enrichr library L1000 Kinase and GPCR Perturbations
Set type: genes differentially expressed after knockdown, knockout, mutation or overexpression of the named gene
Resource: https://clue.io/

Up-regulated or higher (300):
IDUA, PRO2964, OR7E87P, RORB, ANXA2P3, THAP9, POFUT2, KIAA0087, GRIP1, MYL2, ADRA2C, CDC42EP1, IFNA14, GSTM5, TTLL5, CCPG1, PGAM1, THNSL1, GAD2, GOLGA8G, SAA3P, ADCY2, ACSBG1, CTNNA1, COG5,
FOXD3, THEMIS2, ADRB1, GAS8-AS1, CBX4, IMPG1, AHSA1, LOC257152, ARHGAP28, URB1, HARS1, MLLT1, LPCAT3, RIMS1, NPY2R, CRISP2, ZNF518A, LOC100287483, IL17A, WIZ, RAB9BP1, SLC7A10, SLCO1C1, MAPKAPK5, EIF2S1,
OSBPL7, KRTAP1-1, WBP4, GATA3, XRCC4, FAN1, OR3A2, LOC100507164, C22orf46P, CRYBA1, FBXW10B, ITIH1, RBMXL2, KNL1, FGFR3, LRRC19, NDUFB7, IQSEC2, ADGRF1, PURG, AGPAT3, CAMK1G, LPA, GALK2, C6orf62,
FLJ13224, BCO1, GPR88, CYP39A1, MFAP1, DUSP21, HSPA9, DESI1, HS3ST3B1, RFPL1, MTOR, OR2J3, TDRD3, ALOX15, GPNMB, DHRS7B, CYP2C19, ZNF80, P2RY6, STN1, GPC5, ANP32CP, CELA3B, PCDH11Y, ADORA1,
ANKRD36BP2, SIM2, XBP1, ADAM3A, SPAG11B, GCM2, HDLBP, GLP2R, MUSK, GPR135, TUBB4A, PSG7, ZNF674, IQCK, MYO7B, BRSK2, ITGB1, NPHP1, PGM3, MYO5A, BPNT1, RNF17, LOC647070, WSCD2, NUPR1,
DCAF7, STK3, TNP2, ETV6, LINC00588, ARHGEF6, METTL18, DNAI4, ZNF638, AKAP1, EXOC6B, KCTD17, H6PD, FBXO22, ASGR1, CYRIB, IFT54, PHF24, MGC4859, MAP2K5, DNAJC28, FAM182B, VAV3, TMEM8B, TAPBPL,
FOXB1, ZKSCAN8, INVS, SLC4A10, GPALPP1, ABCD2, EVI5, INTS1, FLJ11292, IL12B, VPS72, PPIP5K1, H4C7, FAAP24, ACTA2, LILRP2, REPS2, CINP, CPLX2, ZC3H3, MED9, TGFB2, PHAF1, ONECUT1, STXBP5L,
OR7C1, MED12, PHF10, VAV1, CDH9, ZNF355P, TRMT44, LCN1, EML1, NAA35, CNTN5, OPRD1, NLGN4Y, TIGD6, ELAC1, SLC7A4, PIGL, CFAP43, PCDH11X, GP6, MYO3A, VPS53, H2AC11, DHODH, SLC24A1,
ADARB2, TMOD2, TEKT2, IL1R1, MARCHF6, MAP1A, IMP4, ZNF446, ADAM18, C1QL1, ZNF471, SP3P, PKD2L2, MMP28, ACOXL, RFXANK, KRTAP4-7, KRT84, ZNF780B, H2AC13, SPACA1, GPR63, PRO2012, PDE4DIP, HOXB8,
SORCS3, LLPH, C3orf36, SLC4A5, CEP83, LAMA1, STK10, GRM7, MORN1, PTAFR, B3GALT1, H1-4, CEBPD, LOC57399, DDR1-DT, MAU2, H2BC15, CFAP46, LIN37, CCAR2, NPR3, RPE65, CORO2B, SAT1, BRAP,
SNTG2, DLGAP4, GPR6, ERC2-IT1, AACS, MYL4, FAM224A, DRD3, CDKN1A, NABP1, TMEM140, H4C13, MSL2, GLP1R, HP1BP3, LOC220077, MYF5, TAS2R3, IQCE, BCAP29, HERC2P3, MSI1, ZNF81, PLIN1, RADX,
SENP5, ANO3, CMKLR2, PDE6A, CASD1, SSH3, TNIK, ADRA1A, OR51E2, TRPC5, KRT24, EPHA5, INE1, MGC13053, COL19A1, TFEC, COXFA4L2, SLC10A2, NADSYN1, ZNF770, GLRA3, CPT1A, OR7E19P, B4GALT7, KIRREL1

Down-regulated or lower (300):
ACADVL, ACBD4, ACKR5, ACTN3, ADAM20, ADPGK, AGBL5, AHCTF1, ALK, AMBRA1, AMMECR1, ANAPC1, ANKRD26, APEX1, AQP2, AQP6, ARID4B, ATAD3A, ATF2, ATP5F1C, ATP5MG, ATRAID, BAZ2B, BIRC5, BMP6,
BRF1, BTN3A1, C14ORF56, C1orf159, C1orf35, C6orf47, CACTIN, CCDC25, CCDC7, CCDC9, CCNT2, CCT5, CDK13, CDKL2, CELA3A, CEMIP2, CFAP74, CHCHD7, CHFR, CHRNA10, CHRNA5, CHST10, CIC, CLCNKB, CLTC,
CNOT1, CNOT9, CNPPD1, COX8A, CPNE7, CRTC1, CRY2, CSH2, CSN3, CTNNA3, CUL5, CUZD1, CWC25, CYP4F12, CYTH1, DCAF15, DEK, DMWD, DNA2, DNAJC13, DNAJC16, DNM1, DPYSL4, DUSP8, DVL1,
DYNC1LI2, EBF2, ECD, EIF2B1, EIF4EBP1, EIF5, ELOVL1, EPHX3, ERF, ERN2, EXOG, F2R, FAM110D, FAM149B1, FANCG, FBXL2, FOXM1, FRS3, FSHB, FTH1P5, FUT5, FUZ, FZD8, GABRR2, GLRX3,
GMEB2, GPN3, GPR31, GPS1, GRIP2, GRTP1, GSK3A, GSTCD, GSTM1, GTF3A, GUCA1B, H1-0, HGH1, HNRNPA3, HYAL2, IFT122, IGHG1, IKZF4, IL2, IPO7, IPO9, IQCB1, ITPA, KAT8, KCNA5,
KCNC4, KCTD2, KEL, KIF18A, KIF5C, KIFC1, KIR2DS5, KIR3DX1, KLHL25, KLK14, KLRK1, KRT81, KSR1, LOC155060, LRRK1, LTN1, MACROH2A1, MADD, MAPKAPK2, MBD3, ME3, MFAP3, MICU1, MOS, MRM1,
MRPS12, MTA2, MTCH2, MTHFR, MTNAP1, MTNR1B, MUC3A, MYBPC3, MYCBP2, MYO1B, NCAPH2, NECTIN1, NEUROD4, NKAIN1, NKX6-1, NRG1, NUDT1, NUP160, NUS1P3, ODF1, OGG1, OPRL1, OR1F2P, ORC2, OSBPL10,
OTOR, OXA1L, PAFAH1B3, PAGR1, PAK1, PARP1, PBX2, PCBD1, PCIF1, PCNX2, PDE6G, PDGFRL, PFKFB4, PFKL, PFN1, PHTF1, PIGK, PIGQ, PIWIL2, PKMYT1, PLAC4, PODXL2, POP5, POU6F1, PRDM5,
PSAP, PSMB5, PTPN6, R3HDM1, RAD51AP1, RAD54B, RBBP5, RCE1, RECQL5, REPIN1, RFC5, RMND5B, RPL7, RPLP1, RPS23, RRM1, RTCB, SAR1A, SARDH, SART3, SCCPDH, SCG3, SEMA4F, SEPHS1, SH2B1,
SH3BP1, SH3GL1, SHB, SHBG, SIRT3, SLC11A2, SLC18A1, SLC25A38, SLC25A40, SLC35B1, SLC35E2A, SLC43A3, SLC5A5, SLC7A8, SMARCD1, SMG6, SMIM8, SOX14, SPHK2, SRC, SSTR1, STK11, STK16, SV2B, TAFAZZIN,
TBCE, TBX6, TCTN3, TEX264, TFDP3, TFRC, TIA1, TIAM1, TIMELESS, TLR8, TM2D1, TM9SF3, TMEM109, TMEM121, TMF1, TOLLIP, TPT1, TRMT61B, TRMU, TRPC4AP, TSPAN9, TTC21B, TTC39A, TUBGCP4, TUT4,
TXNRD1, TYMS, UBOX5, UBP1, URB2, USP21, USP39, USP8, UTP14C, VIM, VWA7, WASHC4, WDR59, YBX3, ZCCHC8, ZFP64, ZMYM4, ZNF197, ZNF212, ZNF484, ZNF532, ZNF609, ZNF646, ZNF787, ZWINT
